Growing Senescent Il-1R-Depleted Imr90 GSE108278 1
Homo sapiens, Enrichr library RNAseq Automatic GEO Signatures Human

Study: GSE108278
Set type: genes differentially expressed between conditions of a GEO RNA-seq study

Up-regulated or higher (250):
MYO16, DIP2B, LETM1, DIS3, ATP2B4, PRMT5, DFFA, SERPINB7, KCNK1, ZNF542P, NFKB1, PURB, RRN3, CDV3, SORD, MRM3, PDCD5, UTP4, TSLIG3A, CHD9, EIF4A3, NUP188, TAX1BP3, GLS, EIF3B,
CHM, INSYN2B, BLZF1, SYAP1, SUPT6H, GNL3L, HARS1, ZNF749, UTP18, MYO1B, PLCXD1, TBC1D8B, PDK3, TUBB3, BIRC3, ANKIB1, CDC42EP2, NRK, NIN, AC098614.2, ENDOD1, KCNB1, RAB38, NBEA, DENR,
THBS1, EHD1, USP9X, MYO9A, ZNF560, RAB1A, CNOT1, PRDM5, TSNAX, SEMA4B, PCMT1, HSPA4, MIB1, SYP, H3C6, MCHR1, CCNJ, CSNK1G1, MAP1B, PRR14L, GRID2, MON2, ZNF562, RINT1, MEF2C,
SLC25A20, FKBP4, UBE4A, ARMC6, ACTG1P10, NOVA1, ZNF770, ULK4, SULT1B1, BMPR1B, NSFP1, CTNNBL1, SRSF8, SH3BP5L, PYCR3, PGD, SRP54, TMX1, XPO5, TIMM8A, PCDHGC4, NOC2L, CPPED1, AC127070.1, TFRC,
ABHD16B, RP11-109L13.1, IL1R1, MAP2K1, ZBED5, CHRDL2, HCCS, ARHGAP31, ADRM1, MTOR, TRIP12, HBEGF, CYP3A5, GALNT4, UBC, FXN, ERCC6, PSMC4, MTCH2, AP3B1, BRCC3, DPH3, TRIP11, HECTD2, HTATSF1P2,
POLR3G, EFR3B, NR2C2, GCN1, UXS1, CSNK2A3, SPATA31H1, GATC, TRIM2, RP11-2C24.9, DNAJC13, UTP6, CCDC71L, APOL4, GAPVD1, MAP3K8, PIGV, TAF7, NLK, CDK12, SHPK, HIF1A, GPATCH2L, KIF21A, SDC1,
MTAP, TASOR2, KIAA1549, AL513412.1, EIF5B, FLNC, G3BP2, TIGAR, PIK3R1, LRRC3, RAB11A, ANKRD12, RAMACL, SPICE1, SMAD1, UBA6, NF1, PDCD11, BCCIP, USB1, DMXL2, FAHD1, URB1, SRPK1, FAM91A1,
AKR1B15, LSG1, HPS5, ASCC3, KIF1B, TCTA, KCTD12, FERP1, AHSA1, WDR77, STEAP1B, GAP43, RP11-466J24.1, CNDP2, GRIP1, GRK6P1, SPTAN1, ABCF2, GEMIN7, RRP12, USP45, FERMT1, ACTBP1, ATF4P4, KIF3A,
THAP6, RANBP2, VPS53, SLC26A4, CACNB2, TMX2-CTNND1, AKAP11, ROBO1, FAF2, AC009487.6, NIPAL1, PES1, SEC23IP, BORCS8, VPS4B, DNAJC7, TAOK1, NAE1, C11orf24, NDUFAF1, PXT1, TRIM55, SLX9, ZC3H12C, PNP,
SNAPC3, HSPB7, RP11-321N4.5, PRKD3, NOC2LP1, TRMT6, MFSD2A, IDH3A, CSPG4, LUZP1, NDP, ARPC5L, RRAGA, ATE1OSP, AC010547.9, GLTP, KLHL18, JMJD4, ZNF664, AGPAT5, RP11-144L1.8, FAM216A, RCOR1, FBXO45, CHDH

Down-regulated or lower (250):
ABCD4 AC093838.4 ACBD4 ADCK2 ADGRA2 ADHFE1 AGAP4 AHSA2P ALDH1A3 ALG1L6P ANKAR AP000347.2 AP000347.4 APBB3 AQP1 ARHGAP28 ARHGEF25 ARRDC3 ASPA ATP6V1B1 B4GALNT4 BCAM BLVRB BMP4 BTBD3
BTN3A3 CARD16 CASP1 CCNB1IP1 CCNL2 CDC42EP1 CDHR3 CDK10 CDK11A CDK5RAP3 CEL CFTR CH17-5A7.1 CHKB CIB2 CLASRP CLDN15 CLN3 CNTN3 COL4A6 COL9A2 COMMD7 COMT COXFA4L2 CTIF
CYBRD1 DGAT1 DHRS3 DHX58 DKK3 DNAH17 DNHD1 DRAM1 DRC12 DXO EDIL3 EGFL8 EPHA3 ERP29 FADS2 FAM193B FARP1 FAXDC2 FBLN5 FCSK FHL1 FHL2 FMOD GATA6 GBX2
GIPC3 GLIS1 GNB3 GOLGA6L9 GPR37 GPRC5B GSDMB GTF2IP1 GXYLT2 HCFC1R1 HSD17B2 HSF4 IFITM2 IKBKB IL18R1 INHBE IRAG1 ITGA8 JMJD7-PLA2G4B KAZN KIT KSR1 LCAT LENG8 LIME1
LMOD1 LRIG3 LRRC1 LRRC2 LRRC37A6P LTB4R LTBP4 LUC7L MAN2C1 MARVELD2 METTL25B MIDN MMD MMP23B MSS51 MT-CYB MT-ND1 MTCO1P12 MTCO3P12 MYH7B MYLIP NBPF11 NEURL2 NKD2 NPIPA1
NPIPP1 NR1H3 NSUN5P1 NSUN5P2 NUDT8 OCLN OPN3 OSBPL10 PAN2 PAPPA2 PARP10 PC PCDHB14 PCDHGA10 PCDHGA11 PCDHGB7 PCSK4 PDE1C PDXDC2P PDZRN3 PGM5 PHC1 PHYKPL PIEZO2 PIM1
PIP5KL1 PITPNM3 PKD1L2 PKD1P6 PLEKHH2 PLGLB2 PODN POLR2J2 PPARGC1A PPM1M PPP1R3G PRPF40B PTCH1 PTGIS PTK7 PTPRM PYCR1 RAG1 RBM44 RBM5 RBM6 RBPMS RGCC RGL3 RGL4
RGMA RGPD5 RNASE10 RNF141 RNPEPL1 RP11-159D12.5 RP11-231C14.4 RP11-347C12.1 RP11-419C5.2 RP11-435I10.4 RP11-693N9.2 RP11-949J7.8 RP13-608F4.5 RP3-382I10.7 RPL37P6 RPS6KA2 RSRP1 SCNN1D SDR39U1 SELENOP SEMA4G SF3A2 SGCD SGIP1 SIM2
SIRAL2 SLC12A9 SLC1A6 SLC23A3 SLC26A6 SLC4A3 SLC4A5 SLC6A9 SLITRK6 SNHG32 SPACA6 SPARC SPATA17 SPDYE1 SPEG SYNGR1 TAFAZZIN TANC1 TCAF2P1 TCEAL7 TEK TEKT4P2 TGFB1I1 TGFB2 THOC6
THRA TIMP2 TM2D1 TM6SF2 TMEM119 TMEM94 TMTC1 TOX TSSK3 UBA7 UBAP1L USP32P3 WASH2P WASH3P WASH5P WASH6P WASH7P WASHC1 WDR90 WHAMM YJEFN3 ZNF341 ZNF343 ZNF703 ZNF853
